Organism: Homo sapiens
Source: Enrichr library L1000 Kinase and GPCR Perturbations
Set type: genes differentially expressed after knockdown, knockout, mutation or overexpression of the named gene
Resource: https://clue.io/

Up-regulated or higher (300):
TBX5 BMP10 KIR3DL1 GNB3 TNNI3K GNAT2 GRIP1 ZNF391 ZNF701 PARD6B PACS1 OTUD7B VPS45 GPR3 APP MTMR10 GRM3 ST7L BMP3 CILK1 ADAM29 TTTY2 OR1A2 PDE12 GRIA4
OR7C1 MCF2 MAP3K20 HLA-DRB6 NR1I3 LINC00652 PTPRB GOLGA8G OGFOD3 KCNQ1DN AVPR1A H4C4 PMM2 C9ORF38 MAML3 RPS28 ACTMAP BPESC1 DELEC1 SPAG11A ZNF674 IFNB1 EDA TAS2R3 SARS2
HTR7 H2AC18 TRPC3 CCL27 DIAPH2-AS1 CDC73 SLC27A6 GP5 MED31 TRPM6 ENTPD3 DSCR4 SP4 LRRC40 ZNF407 SH2B2 RASGRF1 ADAM30 PSMF1 NUP37 PRKG1 EYA3 DNAH3 B4GALT6 INTS3
METTL2B RAB40A BAIAP3 GFM1 H3C12 GLYR1 THPO SIPA1L1 MLNR ATP12A ZNF682 CHD4 GOSR2 MBD1 CIAO3 ZNF549 OR2B6 NR5A2 LOC100507164 MAX ANGPT2 PSG11 PRO2964 ULK4 PDE6B
PTTG2 DRD3 VENTXP1 TACR1 GPR32 LLGL1 PARVA SPTBN5 NSUN7 CYP2D6 PLA2R1 STXBP5L OR2W1 LOC729164 ADGRV1 OR2C1 DLGAP2 CHD2 PCDH11X TBX1 ATXN3L SCUBE3 MICOS10P1 GPR173 FKBP5
PAX4 GABRB1 OR2H2 LOC100505960 DSPP PEX19 OR2H1 ARL14 PBOV1 SPRY1 TEX13B SYT12 BTBD8 IL4R DGKG INSRR ACVR1B PLVAP DNAJC4 ASCL3 KIAA1661 MINDY2 TNFRSF21 WDR41 PPP2R3B
ICOSLG DRD2 CAMK2A GRIK3 DYRK1B GRID2 ATXN3 MAGOH2P XCR1 NR6A1 BLTP1 COPG2IT1 PPBPP2 RHO CFAP68 IGHG1 GDI2 GHRHR CYP11B1 KCNV2 TSHZ2 OPRL1 SLC28A2 PCDHA6 FCGR1A
PCDHB8 TMEM94 KMT2A ETV3 MRPL58 ZMYND11 PML GUCA2B EML4 MIR600HG HRH4 NXPH4 PSORS1C1 NOX3 KIF25 ADARB2 LCOR MYO3A GABRA4 CSN3 PCDHGB5 PRODH ATXN8OS ACKR4 PHIP
KRT12 LMAN2 RUNX2 CHRNE C11orf58 GAST INE1 TRADD IL1RAPL2 OR2J2 XAB2 TPT1P8 PRL P2RY6 GARNL3 LINC00588 TMSB4Y VAV2 PEX5L PLA2G2F CDKL1 LOC100093698 ZNF43 KCNH4 CSH2
SLC2A6 A4GALT H4C1 ERC1 IQCH GLE1 TMEM186 NECTIN1 HTR4 SUGP2 KCNA1 DNAJC28 CCDC57 PITPNM3 CSHL1 NOL11 FCGR2B NPHP1 SLC24A2 MS4A5 HCG4B HERC6 KCNB2 IFT22 TNFSF18
UBXN2B PSRC1 UEVLD CD84 FKRP GJA9 CD207 TAF13 POU3F4 APOL5 IRF3 ZSCAN2 ZNF221 PKD2L2 ERCC4 HECW1 HNRNPA3P1 E2F2 RAD50 PTCD3 FLAD1 COL8A1 LOC100130354 KCNC1 SCNN1D
KIR2DS3 OR6A2 RORC HIF1A MOS CSH1 TAS2R14 CEP41 GCKR A4GNT CMKLR1 MGC13053 AURKB AMACR FSTL4 PTH LOC51145 KCNJ5 CNNM1 MATR3 TAS2R8 TEX41 ZNF440 NRG1 CBLC

Down-regulated or lower (300):
ABCB9, ACTG2, ACTR6, ADAMTS3, AHSA1, AMBRA1, AMDHD2, ARCN1, ARHGEF6, ARIH2, ARL8B, ARPC1B, ASF1B, ASMTL, ASPH, ATAD2, ATG2B, ATMIN, ATOSB, ATP5PO, ATP6V0D1, ATXN2L, BABAM1, BIN3-IT1, BMS1,
BORCS6, BRD7, BRMS1, C10orf88, C14orf93, C2CD3, CAB39, CALML4, CCNF, CCNJ, CD40LG, CD46, CDKN1C, CEBPZ, CENPS, CEP85, CERS2, CHAF1B, CHEK2, CITED1, CLASP2, CLN6, CLPS, CLSTN1, CLTB,
CNBP, CNIH3, CNNM3, CNOT1, COPB2, CRLF3, CRYGC, CRYGD, CS, CTF1, CTNNAL1, CTRB2, CUL2, CYB561D2, CYP2B7P, DCAF1, DCP1A, DDB1, DENND1B, DESI2, DFFA, DGUOK, DIAPH3, DMAC2L, DNAJB12,
DNM1, DOLPP1, DPH2, DRC4, DTX2, DXO, DYSF, E2F8, EDEM1, EEF1E1, EFHD2, EGLN1, ELOVL1, EMD, EPHA5, EPS8, ERCC3, ERCC6L, ERG28, EXOSC2, EXT2, F10, FABP2, FBXO5, FKBP4,
FLT3LG, FNDC11, FZR1, GFUS, GGA3, GIT1, GMIP, GOLGA2P5, GPBP1L1, GPD1, GPKOW, GRAP2, GTF3C1, HAUS4, HCP5, HDAC3, HTRA2, IFT122, IGLV6-57, IKZF4, INSL4, INTS15, INTS5, IRAK1, ITGA10,
KHDRBS1, KIF13B, KPNA1, KPNA3, LAX1, LDLRAD4, LEPROTL1, LIMS2, LMO7, LMTK1, LOC100129361, LPCAT3, LPP, LRCH4, LRP10, LRRC41, MALT1, MAN2A2, MBNL1, MCM7, MED6, MFAP2, MFN1, MFSD12, MIOS,
MLXIPL, MOGS, MRPL13, MRPL49, MTMR4, MYOM1, NAA35, NDST2, NDUFAF3, NDUFB5, NDUFS1, NEUROG3, NINJ2, NOSIP, NRDE2, NRF1, NUDT21, NUP98, OAZ1, OLFML3, OXCT2, P3H4, PANK4, PDCD6, PDHA1,
PDPR, PEG10, PF4V1, PGAP6, PGK2, PHF1, PLA2G4A, PLEKHA1, PLEKHM1, PMPCB, PNLIP, POLR2B, PPIEL, PPP2R5A, PQBP1, PRKD1, PRPSAP1, PSMB1, PSMB10, PSMB8, PSMC5, PSMD7, PTPN3, PURA, PVRIG,
QDPR, QTRT2, RAB3A, RAD23A, RAI2, RBP3, REST, RFC1, RFWD3, RFX7, RHBDD3, RMND5A, RMND5B, RNF126, RNPEPL1, ROBO1, ROPN1B, RPL23, RPL37, RPN1, RPP38, RPS29, RPS6, RTN2, RTN4,
S100PBP, SAP30, SBNO1, SCFD1, SEC61A1, SEMA3D, SF3B3, SGPP1, SIRAL2, SLC13A2, SLC15A3, SLC16A4, SLC19A2, SLC30A1, SLC35A5, SLC37A4, SLC38A2, SLCO1B3, SMAGP, SMARCC1, SNAPC5, SNTB2, SNX13, SPAG5, SPATA31C2,
SPEF1, SPG7, SPHK2, SPTBN2, SQSTM1, SRSF4, STAU1, STX12, STX18, TARBP1, TARBP2, TBC1D10B, TBL1X, TCEAL9, TCF25, TFDP1, TFDP2, THAP11, TIAL1, TIE1, TMEM134, TMEM185B, TMEM248, TMEM87A, TMF1,
TPRA1, TRBC2, TRMO, TRMT5, TTC27, TTTY15, TUBB, TUFM, TYW1, UNC5C, USP32, UTF1, UXS1, VIM, VPS54, VWA7, YBX3, YEATS2, YJU2, ZBED4, ZDHHC7, ZNF276, ZNF3, ZNF484, ZSCAN5A

Gene list: FZD3 knockdown 96h A375
